Organism: Homo sapiens
Source: Harmonizome dataset LINCS L1000 CMAP CRISPR Knockout Consensus Signatures
Set type: gene perturbation
Association: gene-gene associations by differential expression of gene A following perturbation of gene B
Measurement: gene expression by L1000 assay

Increased expression (250):
AKR1B10, PTGS2, TSPAN8, SMC1A, XIC, SERPINA1, AKR1C3, GPX2, WNT5A, FGFR3, FCGBP, S100P, GPC3, FABP7, CPE, SFRP1, DHRS2, FHL1, PSCA, AKR1C2, GAPDH, AKR1C1, ID1, UGT2B28, TM4SF1,
DMD, ROBO1, SNAP25, COL1A2, PTCH1, ABCC1, CD34, AQP3, ADD3, TFF1, FABP4, PCSK1, ALDH1A1, AFP, CX3CL1, FZD6, PI3, ATP1A1, DKK1, MMP3, LPAR6, MSX1, PROM1, NTRK2, SCD,
ITGA6, NDRG1, ID2, H1-10, COL6A2, OXA1L, EEF1A2, CEBPA, DES, COL9A3, GSTA1, F3, PRMT1, LAMC1, PLLP, STXBP2, EMP2, DHRS3, PGD, UBE2E3, FRZB, ANO10, OLFM4, MYBPC1, AGR2,
TUBA4A, GAA, LGR5, ITPR3, LYZ, CSGALNACT1, P3H2, SDC1, CD74, MEN1, GABRP, NQO1, DHCR24, NTS, IRAK1, COL21A1, U2AF1, ALDOA, PER3, ID4, LASP1, SYNM, SERPINB5, FERMT1, CD40,
ACAT2, KDM6A, EPRS1, NDNF, MSMB, PTPRN2, HEY1, CYBA, FBLN5, STC1, TGFBI, HK2, DZIP1, CXCL5, KRT5, CAV1, SPINT2, SEPTIN10, SDC2, SI, DLK1, ANPEP, RAD23B, SLC7A1, ALDH18A1,
POU4F1, ADCY3, ALDH3B2, CXCL12, LHFPL6, AQP1, CAPNS1, COL6A1, TP63, WIF1, PDK4, PLSCR3, GPI, CADM1, CRISPLD2, AK4, WNT5B, PRKD3, SMARCA1, GRIA2, EHBP1, IDH2, LAMA4, A2M, SLC12A7,
DCHS1, ARNT2, SCGN, PDZRN3, FOXF2, GMDS, FGFBP1, DEFA5, CHGB, RNF167, UBA1, MAGEA3, PRDX2, EIF4A1, PGF, TFPI, CRTC3, OLFM1, GNAI2, CACNA2D2, LGALS13, COL6A3, KRT13, RPN2, IMPA2,
ODAM, JPT2, GIPC2, FGFR2, MTUS1, SRSF6, PSAT1, SOX9, SEPTIN9, PRKD1, USP13, CDKN2C, TBX3, SULT1A1, ADIPOR2, HSPG2, STEAP1, IL1R1, PLXND1, SPARCL1, AP2M1, TNS1, FZD10, APOB, APOA1,
COQ8A, SNX7, TMED3, ANXA11, MAGED2, NRN1, PIGP, SPINK5, CBFB, IVNS1ABP, G6PD, ACTG2, SLC27A3, JAK1, CRYBG1, CD302, MANSC1, ACTB, COL15A1, SET, LRP4, TRIM29, MUC5AC, RARRES1, MYLK,
PDE4B, TPI1, KCNK3, ATP2A2, SPATS2L, VCP, CACNA1A, TNNC1, TNFAIP2, PTTG1IP, ACP3, KAZN, CALML3, LOX, NPIPA1, OGN, ATF4, MYH2, CXADR, KDM5C, NLGN4X, MOXD1, NHERF1, ALDH3A1, CYP26B1

Decreased expression (250):
RPS4Y1, EIF1AY, KDM5D, WASHC4, WDR7, PLAAT3, DDX3Y, NVL, TIMM22, SFRP4, CXCL13, LSM5, OSBPL8, WT1, LYRM4, PRKAR2B, ATP6V1D, HOPX, DEGS1, SSBP2, AMIGO2, TXNDC9, HOXB2, CXCL10, MMP9,
IFI6, PLAAT4, SNX11, STK26, HLA-DQA1, PDGFC, LXN, PCLAF, NAV3, MYB, CD9, PLK2, CCNA2, RGS4, THBS2, FIS1, TRIP6, SCGB1D2, GADD45A, TMEM126B, USP9Y, TPST2, SMURF2, ASPN, ADAM9,
POLG2, RRP15, RARRES2, BPHL, HOXB6, ESR1, CD81, CTBP2, SRGN, AAMDC, THBS1, PTRH2, CLNS1A, ZNF277, SLC25A14, TRIM22, TDO2, CYFIP2, CMAHP, FRS2, HAL, GPR88, RND3, LDOC1, COL10A1,
TREM1, DEFB1, KCNN2, DNM1L, HNMT, RPS27L, C6, CD52, GMFB, TLR4, ANXA1, WASL, SAMSN1, SPINK2, BIK, TLK2, CDC20, GPR137B, CR2, RAP2C, NNMT, TTTY15, SH3BGRL, INHBA, BCHE,
NAMPT, GABBR1, AZU1, CELF2, SPRED2, SERPING1, NME1, UROD, BANK1, MRPL13, CCN2, PFDN4, FAM3C, CNIH4, PDCD10, NETO2, IL18, TDG, SKAP1, TNNT1, TIMM17A, AQP9, ZNHIT1, IFI27, UXT,
TMPRSS4, RAPGEF2, THY1, ZCCHC2, SMYD3, ZMAT3, EAF2, MZB1, MICAL2, NME7, ECHDC3, TXNL1, CTSD, EFHD1, MRPS10, SERPINF1, ZNF281, PTS, TEX30, USP32P2, VPS4B, NFAT5, ARPP19, SNRPG, DMXL2,
IRF7, TLE1, REXO2, JADE3, DNAJB9, CDO1, TAF11, DNAJC2, ARHGDIB, SLC39A8, ATP5MJ, HSD17B6, C1D, PHLDA2, GLIPR1, ACOT13, TACO1, SFTPB, FKBP11, FMO3, NUP58, ME3, SCGB2A2, GMFG, SLC27A5,
PCK1, CTSG, TNFRSF12A, IPO13, ORC5, UGCG, ADH1A, RALA, GRB14, VPS41, TFB2M, CHORDC1, POLR2L, NARS2, EPS15, TEX2, FBXL2, NPC2, TM7SF2, RIT1, RSF1, PON1, PPBP, NCDN, TRIM37,
PLD3, RIPOR2, TIMM9, RWDD1, CCDC59, TNFSF9, LAMTOR3, LY86, CCL19, RBM34, CILP, ITIH1, TRIAP1, S100A8, MRPL11, ANO1, ARAP2, GBE1, DAAM1, LST1, USP25, CA12, CDYL, AKAP9, QRSL1,
ENC1, ALDH8A1, ZNF271P, SMPDL3B, KBTBD11, HIVEP1, SCN3A, INPP4B, ACAT1, RIGI, TMEM131L, SSR3, SRPK2, MTMR9, ATP6V1B1, ALOX5AP, TMEM14B, NME5, GNPTAB, MS4A1, UTP20, NUPR1, GBA1LP, PAWR, PTPRD

Gene set: KANSL1
KAT8 regulatory NSL complex subunit 1. This gene encodes a nuclear protein that is a subunit of two protein complexes involved with histone acetylation, the MLL1 complex and the NSL1 complex. The corresponding protein in Drosophila interacts with K(lysine) acetyltransferase 8, which is also a subunit of both the MLL1 and NSL1 complexes. [provided by RefSeq, Jun 2012] (NCBI Entrez Gene Database, 284058)
Link: https://ncbi.nlm.nih.gov/gene/284058
